CPC006 PC3 24H-methylene blue-10.0
Homo sapiens, Enrichr library LINCS L1000 Chem Pert

Set type: genes differentially expressed after treatment with a drug or compound
Resource: https://clue.io/

Up-regulated or higher (135):
- NR0B1 (nuclear receptor subfamily 0 group B member 1)
- FUT1 (fucosyltransferase 1 (H blood group))
- INTS9 (integrator complex subunit 9)
- CCDC91 (coiled-coil domain containing 91)
- ACD (ACD shelterin complex subunit and telomerase recruitment factor)
- SLC22A1 (solute carrier family 22 member 1)
- HSP90B1 (heat shock protein 90 beta family member 1)
- IDUA (alpha-L-iduronidase)
- PHKB (phosphorylase kinase regulatory subunit beta)
- RGS9 (regulator of G protein signaling 9)
- FRMPD1 (FERM and PDZ domain containing 1)
- WFDC8 (WAP four-disulfide core domain 8)
- TSKU (tsukushi, small leucine rich proteoglycan)
- TAX1BP1 (Tax1 binding protein 1)
- NPAS1 (neuronal PAS domain protein 1)
- ZNF862 (zinc finger protein 862)
- RFX1 (regulatory factor X1)
- IGHM (immunoglobulin heavy constant mu)
- CAV2 (caveolin 2)
- NFKBIB (NFKB inhibitor beta)
- AKAP13 (A-kinase anchoring protein 13)
- DPF2 (double PHD fingers 2)
- BCL10 (BCL10 immune signaling adaptor)
- HSPA1L (heat shock protein family A (Hsp70) member 1 like)
- ATP5F1D (ATP synthase F1 subunit delta)
- PIH1D1 (PIH1 domain containing 1)
- ASAP2 (ArfGAP with SH3 domain, ankyrin repeat and PH domain 2)
- CCL25 (C-C motif chemokine ligand 25)
- DNAJB4 (DnaJ heat shock protein family (Hsp40) member B4)
- DICER1 (dicer 1, ribonuclease III)
- NPTN (neuroplastin)
- RPA1 (replication protein A1)
- KLHL26 (kelch like family member 26)
- CEP76 (centrosomal protein 76)
- PPP2R5D (protein phosphatase 2 regulatory subunit B'delta)
- PKLR (pyruvate kinase L/R)
- TAF1A (TATA-box binding protein associated factor, RNA polymerase I subunit A)
- YME1L1 (YME1 like 1 ATPase)
- LAMA1 (laminin subunit alpha 1)
- RRP1B (ribosomal RNA processing 1B)
- CEP72 (centrosomal protein 72)
- GLRA3 (glycine receptor alpha 3)
- SLC29A1 (solute carrier family 29 member 1 (Augustine blood group))
- ABHD2 (abhydrolase domain containing 2, acylglycerol lipase)
- MARS1 (methionyl-tRNA synthetase 1)
- UBQLN2 (ubiquilin 2)
- KAZALD1 (Kazal type serine peptidase inhibitor domain 1)
- DCAF11 (DDB1 and CUL4 associated factor 11)
- CCND2 (cyclin D2)
- NEU2 (neuraminidase 2)
- DNAI2 (dynein axonemal intermediate chain 2)
- H2BC4 (H2B clustered histone 4)
- OTULINL (OTU deubiquitinase with linear linkage specificity like)
- ZNF821 (zinc finger protein 821)
- ADSL (adenylosuccinate lyase)
- YIPF1 (Yip1 domain family member 1)
- AFF1 (ALF transcription elongation factor 1)
- SMNDC1 (survival motor neuron domain containing 1)
- NCR1 (natural cytotoxicity triggering receptor 1)
- SRC (SRC proto-oncogene, non-receptor tyrosine kinase)
- FGF14 (fibroblast growth factor 14)
- LDB3 (LIM domain binding 3)
- PLSCR2 (phospholipid scramblase 2)
- HUS1 (HUS1 checkpoint clamp component)
- MELK (maternal embryonic leucine zipper kinase)
- PREPL (prolyl endopeptidase like)
- TG (thyroglobulin)
- RASGRP2 (RAS guanyl releasing protein 2)
- AKR1B1 (aldo-keto reductase family 1 member B)
- TBC1D1 (TBC1 domain family member 1)
- ZNF91 (zinc finger protein 91)
- FLT1 (fms related receptor tyrosine kinase 1)
- SERPINB13 (serpin family B member 13)
- DNASE1L2 (deoxyribonuclease 1 like 2)
- PLXDC1 (plexin domain containing 1)
- TANC2 (tetratricopeptide repeat, ankyrin repeat and coiled-coil containing 2)
- NALF2 (NALCN channel auxiliary factor 2)
- BTF3P11 (basic transcription factor 3 pseudogene 11)
- SIGLEC8 (sialic acid binding Ig like lectin 8)
- NKX6-1 (NK6 homeobox 1)
- CBLL1 (Cbl proto-oncogene like 1)
- CACNG5 (calcium voltage-gated channel auxiliary subunit gamma 5)
- TRPM3 (transient receptor potential cation channel subfamily M member 3)
- IPO7 (importin 7)
- AK2 (adenylate kinase 2)
- FSD1 (fibronectin type III and SPRY domain containing 1)
- CTRB2 (chymotrypsinogen B2)
- APOOL (apolipoprotein O like)
- TCP10L (t-complex 10 like)
- MT1G (metallothionein 1G)
- IL16 (interleukin 16)
- REEP4 (receptor accessory protein 4)
- BTD (biotinidase)
- DNMT1 (DNA methyltransferase 1)
- PTPRJ (protein tyrosine phosphatase receptor type J)
- AQP1 (aquaporin 1 (Colton blood group))
- ADARB1 (adenosine deaminase RNA specific B1)
- NR0B2 (nuclear receptor subfamily 0 group B member 2)
- UGCG (UDP-glucose ceramide glucosyltransferase)
- DNAJC9 (DnaJ heat shock protein family (Hsp40) member C9)
- CACNG4 (calcium voltage-gated channel auxiliary subunit gamma 4)
- NBR1 (NBR1 autophagy cargo receptor)
- ITGA7 (integrin subunit alpha 7)
- ZKSCAN5 (zinc finger with KRAB and SCAN domains 5)
- UCP3 (uncoupling protein 3)
- ZNF83 (zinc finger protein 83)
- TAF6 (TATA-box binding protein associated factor 6)
- NPHP4 (nephrocystin 4)
- NPAS2 (neuronal PAS domain protein 2)
- CCDC25 (coiled-coil domain containing 25)
- ALDH18A1 (aldehyde dehydrogenase 18 family member A1)
- PRAMEF11 (PRAME family member 11)
- LAMP1 (lysosome associated membrane protein 1)
- KCND3 (potassium voltage-gated channel subfamily D member 3)
- SPICE1 (spindle and centriole associated protein 1)
- CLCNKB (chloride voltage-gated channel Kb)
- KRT5 (keratin 5)
- TRAM2 (translocation associated membrane protein 2)
- HNF4G (hepatocyte nuclear factor 4 gamma)
- AOX1 (aldehyde oxidase 1)
- AP1S1 (adaptor related protein complex 1 subunit sigma 1)
- NPEPL1 (aminopeptidase like 1)
- HUNK (hormonally up-regulated Neu-associated kinase)
- PRX (periaxin)
- CHAC1 (ChaC glutathione specific gamma-glutamylcyclotransferase 1)
- SLC5A6 (solute carrier family 5 member 6)
- KCNA5 (potassium voltage-gated channel subfamily A member 5)
- KLHL35 (kelch like family member 35)
- KLC1 (kinesin light chain 1)
- DPT (dermatopontin)
- PTMA (prothymosin alpha)
- INPP5B (inositol polyphosphate-5-phosphatase B)
- APOE (apolipoprotein E)
- MLNR (motilin receptor)
- RAD50 (RAD50 double strand break repair protein)

Down-regulated or lower (185):
SNX27, ACYP2, APRT, C2, DGKZ, DDR1, PIK3R4, HDAC3, HAAO, COL19A1, ASS1, EIF6, CLEC4A, DEPDC1, TWF2, RUVBL1, EGFR, BRD3, DDX3X, CD24, ZNF787, ZNHIT3, CPSF1, CHN2, CENPN,
ADAR, MAPKAPK2, KXD1, SQSTM1, EMC8, TMCO1, CPM, ZNF79, EBP, AIF1, OXCT1, CREBBP, ZNHIT6, DNAJB1, DHX34, CALD1, ACTG1, DMPK, PPIA, DDB2, CD46, GARRE1, FUT9, PSMD2, PCM1,
CD63, ADH1B, FDFT1, CEACAM3, HFE, C3, ACAT1, CTSH, NRAS, BIRC2, DNPEP, TMEM74B, CTSE, HTT, DAPK3, SNX6, FERMT2, CLXN, BARD1, CREBZF, AKAP8, CHL1, COX5A, ATG4B, BBLN,
ATXN7L1, TFDP1, GPATCH3, NISCH, METRN, COPB2, EPX, RAE1, AKAP1, APC, DCTN5, BCL2L1, ANKRD36BP2, CLCN4, DCAF7, DIAPH1, CSH1, RFC2, ACAA1, COMT, ADAM30, COL6A1, DOCK6, KIF14, BAIAP2,
CCDC144A, COL4A5, COL5A1, ARFRP1, ZNF500, ADGRB3, FOXG1, ZNHIT2, STAT5B, ARHGAP15, NGRN, BMP15, ZNF573, ZNF783, LCOR, CYLD, ELP5, ADAMTS2, ALDOB, EED, CENPM, CDKN1C, EPOR, AMBN, GFPT1,
ATG3, ADAMTS1, DAB1, CYP3A43, GFI1B, GNAT1, CIZ1, AURKA, CDC16, GAPDH, KDELR2, CTTN, PSMB8, EDEM2, CACNB1, AICDA, CIC, CDK6, DEGS1, ADCK2, ZDHHC6, FXYD6, CASK, EDNRB, FAM174B,
TP53BP1, GDPD5, ASB1, CCND3, CHD4, GATA3, ATIC, PIK3C3, CELSR1, C1GALT1, ANPEP, FBXO38, CAMK2B, FAM53B, CD164, PHGDH, DNAJB12, CD68, LINC01558, FCER2, FGF12, CLINT1, ABCD1, CD86, GPR18,
HCK, EDEM3, CCN2, DNMBP, RNH1, YWHAQ, ADK, CTDSPL, APOL5, TSR3
